# CRCGN010_HEPG2_24H:M09

Organism: Homo sapiens
Source: Harmonizome dataset Carcinogenome Chemical Perturbation Carcinogenicity Signatures
Set type: small molecule perturbation
Association: gene-small molecule perturbation associations by differential expression of gene following small molecule perturbation
Measurement: gene expression by L1000 assay

ditiocarb-sodium-trihydrate 9.95 um perturbation at 24 h in HEPG2 (Carcinogenome)

Increased expression (40):
LCN2, PPARG, GPER1, ABCC5, MSRA, EPHB2, LYN, CCDC92, CLPX, CHMP6, CXCL2, E2F2, SYNE2, GSTZ1, FZD7, MEST, PEX11A, NOTCH1, CSK, ABHD4, PRR15L, KLHL9, LPAR2, IKZF1, CEP57,
GPATCH8, RXYLT1, MCUR1, CCNF, RPS6KA1, FCHO1, SIRT3, DMXL1, SLC35B1, CD81, OR10C1, SRC, NKX3-2, POLG2, TGM4

Decreased expression (37):
NGRN, ITFG1, PCNA, PPP2R3C, IARS2, SLC5A6, CNDP2, HERPUD1, HMG20B, KDM3A, PPP2R5E, FBXL12, MAPK13, GTPBP8, TLR4, HSD17B11, POLR2I, THAP11, IDH1, DNAJA3, RFC2, TM9SF3, ATP6V1D, TCTN1, TSPAN4,
DDX3Y, DBNDD2, LSM5, CHMP4B, ADI1, PDLIM1, RNF167, DNMT1, NR2F6, ITGB1BP1, SEPTIN10, CCNB2
